CPC019 HCC515 6H-BRD-K44510578-10.0
Homo sapiens, Enrichr library LINCS L1000 Chem Pert

Set type: genes differentially expressed after treatment with a drug or compound
Resource: https://clue.io/

Up-regulated or higher (56):
CNOT8, HNRNPH2, MAN2B1, ATXN1, ZNF329, HUNK, CLEC4A, INF2, ATG13, CREB1, ESR1, MEAK7, SOS2, ING1, RB1, BRD3OS, HUS1, RTN3, ARHGEF18, ZNF646, NR0B2, HMOX1, BTF3P11, CYP2E1, PROM1,
KNG1, NR4A3, BMP7, LSM14A, NAXD, RELB, IPO9, PLPBP, ALOX5AP, YME1L1, AKR1C3, SYTL2, PLEKHH3, KCNMA1, KBTBD2, DGCR6L, C5, MARS1, FASTKD5, ACSF2, FMO5, NPRL3, NUP214, MYCBP2, HTR2C,
TBC1D1, NALF2, ALDH3A2, CD163, HTR3A, CA12

Down-regulated or lower (40):
ACTL8 ANGPT2 ASIC2 ATP5PD BABAM2 BAHCC1 BOP1 BRCA1 CGGBP1 COL10A1 CORO1A DNPH1 DPY19L2P2 EPHA7 ERAP1 F11R FPGS GATA3 GCAT GPAA1 HLA-DMA HLA-DRA KNOP1 MMP1 NMT1
PPIL2 RAB11FIP2 RMC1 SCRN1 SGF29 STAMBP TNFRSF4 VAT1 ZNF783 ZNF787 ZNF79 ZNHIT2 ZNHIT3 ZNHIT6 ZSCAN12
